Set: LY-294002-1216
Species: Homo sapiens
Database: Enrichr library Old CMAP
Set type: genes differentially expressed after treatment with a drug or compound
Resource: http://www.broadinstitute.org/cmap/

Up-regulated or higher (100):
AHI1, ALDH1B1, ALOXE3, ALPK3, ANKMY1, ANXA10, ARHGAP1, ARHGEF9, ATAD5, CA5BP1, CALD1, CCNJ, CDK16, CHRNA1, CNGB3, CNOT8, COQ7, CSPG5, CXCL5, DAGLA, DDX3X, DNAJA4, DTNA, DUSP1, DUSP26,
ENTPD5, FADS3, FAM114A2, FGFR1, FUT4, GGA1, GLI2, GRK6, H3C8, HOXB6, IDI2-AS1, INPP5B, ITFG2, KLHL36, KLRG1, L3MBTL1, LARS2, LHPP, LRFN3, LRRK1, NCAPH2, NFKBIL1, NPEPL1, OGA, OPCML,
PCDHGB5, PDE8B, PKP3, POLG, PPIL2, PRKDC, PRKG2, PTGES2, PTPN14, PXN, RAB28, RAB31, RAPGEF5, REX1BD, RGS10, RGS14, RPP25, RRP12, RS1, RTEL1, SGSM3, SLC20A2, SLC25A37, SLC7A1, SNX1,
SPTBN1, SRPX2, TBC1D2B, TGFA, TGFBRAP1, THRB, TIMM50, TKFC, TNNT3, TSPAN2, TTC38, TUT1, UNC13A, URB1, VAMP2, WIPI2, ZBTB14, ZFTRAF1, ZMYM4, ZNF141, ZNF573, ZNF675, ZNF701, ZNF76, ZSCAN12

Down-regulated or lower (100):
- FOXD1 (forkhead box D1)
- CEP170B (centrosomal protein 170B)
- NHERF1 (NHERF family PDZ scaffold protein 1)
- BDH1 (3-hydroxybutyrate dehydrogenase 1)
- FBXO46 (F-box protein 46)
- AEN (apoptosis enhancing nuclease)
- NINJ1 (ninjurin 1)
- SPAG4 (sperm associated antigen 4)
- ABTB2 (ankyrin repeat and BTB domain containing 2)
- APOL6 (apolipoprotein L6)
- SNX16 (sorting nexin 16)
- TXLNG (taxilin gamma)
- ZNF426 (zinc finger protein 426)
- TRIM66 (tripartite motif containing 66)
- CLCN2 (chloride voltage-gated channel 2)
- BCAS3 (BCAS3 microtubule associated cell migration factor)
- NME5 (NME/NM23 family member 5)
- MAGEF1 (MAGE family member F1)
- SUZ12P1 (SUZ12 pseudogene 1)
- EEF2KMT (eukaryotic elongation factor 2 lysine methyltransferase)
- MFGE8 (milk fat globule EGF and factor V/VIII domain containing)
- OPA3 (outer mitochondrial membrane lipid metabolism regulator OPA3)
- NT5DC3 (5'-nucleotidase domain containing 3)
- PIP5K1C (phosphatidylinositol-4-phosphate 5-kinase type 1 gamma)
- OVGP1 (oviductal glycoprotein 1)
- LOC100288387
- DCAF11 (DDB1 and CUL4 associated factor 11)
- POMT2 (protein O-mannosyltransferase 2)
- LYPD3 (LY6/PLAUR domain containing 3)
- PLEKHJ1 (pleckstrin homology domain containing J1)
- PPP3R1 (protein phosphatase 3 regulatory subunit B, alpha)
- GTF3C5 (general transcription factor IIIC subunit 5)
- CDKL3 (cyclin dependent kinase like 3)
- HOMER2 (homer scaffold protein 2)
- PPP4R3B (protein phosphatase 4 regulatory subunit 3B)
- AGMAT (agmatinase (putative))
- NUP62CL (nucleoporin 62 C-terminal like)
- HMGB3P1 (high mobility group box 3 pseudogene 1)
- ARID3B (AT-rich interaction domain 3B)
- BCORL1 (BCL6 corepressor like 1)
- HOXA1 (homeobox A1)
- BCL9 (BCL9 transcription coactivator)
- MCTP1 (multiple C2 and transmembrane domain containing 1)
- SPOUT1 (SPOUT domain containing methyltransferase 1)
- CINP (cyclin dependent kinase 2 interacting protein)
- PTDSS2 (phosphatidylserine synthase 2)
- RHBDF2 (rhomboid 5 homolog 2)
- HOXB9 (homeobox B9)
- DUSP8 (dual specificity phosphatase 8)
- UBQLN4 (ubiquilin 4)
- PITPNM1 (phosphatidylinositol transfer protein membrane associated 1)
- MATCAP2 (microtubule associated tyrosine carboxypeptidase 2)
- RNF121 (ring finger protein 121)
- MILR1 (mast cell immunoglobulin like receptor 1)
- MAGEA6 (MAGE family member A6)
- ADGRF1 (adhesion G protein-coupled receptor F1)
- LDAF1 (lipid droplet assembly factor 1)
- FBXL6 (F-box and leucine rich repeat protein 6)
- ALDH2 (aldehyde dehydrogenase 2 family member)
- CAMTA2 (calmodulin binding transcription activator 2)
- SNHG20 (small nucleolar RNA host gene 20)
- PAK6 (p21 (RAC1) activated kinase 6)
- BRPF1 (bromodomain and PHD finger containing 1)
- LRCH3 (leucine rich repeats and calponin homology domain containing 3)
- ORAI3 (ORAI calcium release-activated calcium modulator 3)
- ALG12 (ALG12 alpha-1,6-mannosyltransferase)
- NOL12 (nucleolar protein 12)
- FUZ (fuzzy planar cell polarity protein)
- CIRSR (corepressor of RBPJ and splicing regulator)
- DECR2 (2,4-dienoyl-CoA reductase 2)
- CDIP1 (cell death inducing p53 target 1)
- CNTNAP3B (contactin associated protein family member 3B)
- SLC29A2 (solute carrier family 29 member 2)
- MVP (major vault protein)
- CLUH (CLUH binding protein of NUMT mRNA)
- H2AC13 (H2A clustered histone 13)
- TRAIP (TRAF interacting protein)
- P2RY6 (pyrimidinergic receptor P2Y6)
- ACBD4 (acyl-CoA binding domain containing 4)
- SCUBE3 (signal peptide, CUB domain and EGF like domain containing 3)
- CSK (C-terminal Src kinase)
- ACADSB (acyl-CoA dehydrogenase short/branched chain)
- SHROOM2 (shroom family member 2)
- IFT54 (intraflagellar transport 54)
- SENP7 (SUMO specific peptidase 7)
- CNPY3 (canopy FGF signaling regulator 3)
- MANEA (mannosidase endo-alpha)
- KIAA0753 (KIAA0753)
- XPNPEP3 (X-prolyl aminopeptidase 3)
- PSMB9 (proteasome 20S subunit beta 9)
- OSGEPL1 (O-sialoglycoprotein endopeptidase like 1)
- NDP (norrin cystine knot growth factor NDP)
- C1orf105 (chromosome 1 open reading frame 105)
- PLEKHF1 (pleckstrin homology and FYVE domain containing 1)
- SPSB1 (splA/ryanodine receptor domain and SOCS box containing 1)
- BMERB1 (bMERB domain containing 1)
- IL17RA (interleukin 17 receptor A)
- HSPB8 (heat shock protein family B (small) member 8)
- LOC100286937
- TARBP1 (tRNA guanosine 2 -O-methyltransferase TARBP1)
